BRD-A17065207_-666_NEU_24.0_h_10.0_um
Homo sapiens, Harmonizome dataset LINCS L1000 CMAP Signatures of Differentially Expressed Genes for Small Molecules

Set type: small molecule perturbation
Association: gene-small molecule associations by differential expression of gene following small molecule perturbation
Measurement: gene expression by L1000 assay

Increased expression (167):
GSTP1 RRP12 PYCR1 TMED9 GOLT1B POU2AF1 IGKV4-1 ISCU MARS1 TNFRSF10B EGR1 ARMCX3 XPOT IGKV1-5 FKBP11 ALCAM ACBD3 ATP6V1D DUSP5 CD55 EBNA1BP2 EIF2AK3 UQCRH KRT17 RAB5IF
ABCF3 HSPA5 AQP3 SEC61A1 AHCYL1 CDH2 HERPUD1 CD59 P4HB KRT7 SLC1A4 MYDGF SLC7A1 IGHD IGKC SHMT2 CHAC1 HDLBP GUSBP11 ASNS WARS1 MED8 MAGEA6 CEBPB ALDH18A1
CKAP4 KLK11 1060P11.3 DPH2 TXNL4B GBP1 YIF1A C11orf24 MALT1 ALDOA DEPTOR HMOX1 CALU RB1 TM9SF2 MAGEA12 COPA RUBCN SNAPC1 GARS1 IGHM MAGEA3 SRPRB SLC39A14 PLAT
PPP1R15A CTSB NUP98 SSR1 EPRS1 MTHFD2 LRRC59 RNF167 KDELR3 FOSL1 SQSTM1 HSP90B1 ARF4 FOSB MXI1 CREB3L2 PER2 SEC22B PITX1 SEC24A IFRD1 PLAUR NARS1 PHGDH JTB
ATF3 CXCL8 YRDC TMEM87A NOLC1 TGM2 DNAJB9 NUCB2 ATP6V0B SRP72 IL6R WIPI1 RAD9A SNAP25 CARS1 IGLV2-23 NDUFV1 SPATS2L EIF4EBP1 TWF2 HSPA13 SLPI LOX SLC43A3 AKAP17A
SERPINB4 PSMC4 ESR1 SRGN JMJD6 BNIP3 BHLHE41 TUBA4A GNA11 UGT2B28 ABCB6 INPP1 TARS1 BUD31 RABAC1 SERPINB3 UFM1 KRT13 DDX21 YARS1 SERP1 GFUS CDK2AP2 CHERP CRISP3
ELP1 COPB1 PLOD2 ARL1 UAP1 SEC13 DDIT3 MLEC GOT1 KDELR2 MAP2K3 GOLGA3 SYNGR2 COPB2 GPX7 TMED2 MICAL2

Decreased expression (124):
H2AC25, HEY1, MTSS1, PTGIS, FZD7, CA12, S100A8, CCNG2, DLC1, COLEC12, TMEM97, RIDA, OPN3, FZD2, ALDH7A1, CARHSP1, CD69, CRYBG1, DEPP1, RNF128, PIK3C2B, H1-10, HMGB2, TPSAB1, TMEM131L,
ACKR3, TCF7L2, AZGP1, FHL1, MAGI2, SLC12A2, SOX4, ZHX2, LTBP1, INSM1, NREP, FDFT1, PPP1R1A, SH3BGRL, SERPINA1, CAV1, PRKCB, COL2A1, STMN1, HMGN3, KMO, SLC2A6, RARRES2, TOX3, AKAP7,
PCSK1, PCLAF, SOD3, DNASE1L3, SALL2, ARL4C, FRZB, GLRX, MYCN, TGFBR3, PRKAR2B, PTCH1, SNN, TOX, MAP7, CDH1, DKK2, EMP2, ID3, TCF3, TST, MN1, TRMT5, CSRP2, ROBO1,
SOX2, ENPP2, FEZ1, CD24, EPHA3, ARID1A, NUDT11, VCAM1, MARCKSL1, EPHA4, ID2, PAPSS2, PCK1, CXCR4, VTCN1, RHOBTB3, LMO3, LMNB1, CD36, MGP, H2AX, SPINK4, CDH11, FGFR2, COL11A1,
LEF1, C14orf132, CADM1, HPGD, LGALS4, ATP2A3, SCG2, CAMK2N1, EFEMP1, MYO10, HMGB3, FXYD3, ENC1, CEP68, NR2F2, FOXG1, FOXF1, EPB41L4B, SQLE, TOP2A, FLRT2, MMD, GALC, CCNB2
